Dapagliflozin ((2S)-1,2-propanediol, hydrate)_SW1417
Homo sapiens, Harmonizome dataset Tahoe Therapeutics Tahoe 100M Perturbation Atlas

Dapagliflozin ((2S)-1,2-propanediol, hydrate) perturbation in SW1417 cell line (Tahoe Therapeutics)

Set type: drug perturbation
Association: gene-drug perturbation associations by differential expression of gene following drug perturbation
Measurement: gene expression by RNA-seq

Increased expression (100):
SEMA3B, PPP1R15A, PCBP2, PTMA, HSP90AB1, MGAT5, SLC2A1, KRT8, KRT18, POTEF, SCD, FTH1, PGK1, HSP90AA1, RPL3, FAT1, CD46, RPS18, MED13L, HLA-A, ATP1A4, HMGA1, TIPARP, PLEC, CTNND1,
TPM3, CALR, NPM1, EIF4G2, ANXA11, ZFP36, CEMIP, SPTBN1, SDK1, PKM, FNDC3B, CTNNA1, EEF2, ADM, HNRNPA1, HNRNPA2B1, SLC20A1, RPS12, DNAJC5, SQSTM1, KDM3A, MYH9, MYO1B, RPS3, TMEM123,
NDRG1, PDIA6, YBX1, HSPD1, MATR3, MYO5B, STT3B, UGCG, CTBP2, ZFP36L1, HNRNPDL, CTNNB1, TPM4, RNF149, CCNL1, DDIT4, DHFR, DYNLL2, PTPRJ, TEAD1, S100A6, UBE2E1, PPARG, MSI2, B2M,
DSPP, JUP, MYH14, KIAA1671, HSPA8, OGA, HIVEP3, LPP, PPFIBP1, SRSF1, GSTP1, ANXA2, GPRC5A, GNAS, AHNAK, APP, EIF5, TINAGL1, NQO1, FLNA, NR1D2, YWHAG, ACSL3, ENO1, TXNIP

Decreased expression (100):
- DCBLD2 (discoidin, CUB and LCCL domain containing 2)
- PABPC1 (poly(A) binding protein cytoplasmic 1)
- GAPDH (glyceraldehyde-3-phosphate dehydrogenase)
- NCEH1 (neutral cholesterol ester hydrolase 1)
- ANKHD1 (ankyrin repeat and KH domain containing 1)
- GOLGB1 (golgin B1)
- JMJD1C (jumonji domain containing 1C)
- NIPBL (NIPBL cohesin loading factor)
- PATJ (PATJ crumbs cell polarity complex component)
- EPS8 (EGFR pathway substrate 8, signaling adaptor)
- RAB7A (RAB7A, member RAS oncogene family)
- BCL2L1 (BCL2 like 1)
- GOLGA4 (golgin A4)
- TPT1 (tumor protein, translationally-controlled 1)
- ZNF207 (zinc finger protein 207)
- EIF1 (eukaryotic translation initiation factor 1)
- PKP4 (plakophilin 4)
- SMURF2 (SMAD specific E3 ubiquitin protein ligase 2)
- SLC20A2 (solute carrier family 20 member 2)
- RALY (RALY heterogeneous nuclear ribonucleoprotein)
- MYO1E (myosin IE)
- LOC102724023 (glutamine amidotransferase class 1 domain containing 3B)
- EPCAM (epithelial cell adhesion molecule)
- RPS6 (ribosomal protein S6)
- CPEB4 (cytoplasmic polyadenylation element binding protein 4)
- NUP98 (nucleoporin 98 and 96 precursor)
- ANKRD12 (ankyrin repeat domain 12)
- VTI1A (vesicle transport through interaction with t-SNAREs 1A)
- BRAF (B-Raf proto-oncogene, serine/threonine kinase)
- TRA2A (transformer 2 alpha homolog)
- ACTG1 (actin gamma 1)
- TAF1D (TATA-box binding protein associated factor, RNA polymerase I subunit D)
- AKAP9 (A-kinase anchoring protein 9)
- RPS21 (ribosomal protein S21)
- STAU1 (staufen double-stranded RNA binding protein 1)
- ANKRD17 (ankyrin repeat domain 17)
- CDC42BPA (CDC42 binding protein kinase alpha)
- NF1 (neurofibromin 1)
- VMP1 (vacuole membrane protein 1)
- CD55 (CD55 molecule (Cromer blood group))
- EXOC6B (exocyst complex component 6B)
- ASH1L (ASH1 like histone lysine methyltransferase)
- ARL6IP1 (ARL6 interacting reticulophagy regulator 1)
- ZSWIM6 (zinc finger SWIM-type containing 6)
- ABTB2 (ankyrin repeat and BTB domain containing 2)
- RABGEF1 (RAB guanine nucleotide exchange factor 1)
- PCSK5 (proprotein convertase subtilisin/kexin type 5)
- BRD2 (bromodomain containing 2)
- TAX1BP1 (Tax1 binding protein 1)
- EHBP1 (EH domain binding protein 1)
- MAPK8 (mitogen-activated protein kinase 8)
- RAB22A (RAB22A, member RAS oncogene family)
- GCC2 (GRIP and coiled-coil domain containing 2)
- CDK13 (cyclin dependent kinase 13)
- ZNFX1 (zinc finger NFX1-type containing 1)
- PPFIA1 (PPFI scaffold protein A1)
- CBFA2T2 (CBFA2/RUNX1 partner transcriptional co-repressor 2)
- USP34 (ubiquitin specific peptidase 34)
- ADNP (activity dependent neuroprotector homeobox)
- CENPE (centromere protein E)
- CEP350 (centrosomal protein 350)
- VPS13B (vacuolar protein sorting 13 homolog B)
- CSNK1A1 (casein kinase 1 alpha 1)
- IMMP2L (inner mitochondrial membrane peptidase subunit 2)
- ZBTB38 (zinc finger and BTB domain containing 38)
- DLG1 (discs large MAGUK scaffold protein 1)
- GPATCH8 (G-patch domain containing 8)
- ARIH1 (ariadne RBR E3 ubiquitin protein ligase 1)
- NEBL (nebulette)
- RPL7A (ribosomal protein L7a)
- BPTF (bromodomain PHD finger transcription factor)
- PCLO (piccolo presynaptic cytomatrix protein)
- WWC1 (WW and C2 domain containing 1)
- MKLN1 (muskelin 1)
- NFAT5 (nuclear factor of activated T cells 5)
- HM13 (histocompatibility minor 13)
- TAOK3 (TAO kinase 3)
- SCAF11 (SR-related CTD associated factor 11)
- NSMCE2 (NSE2 SUMO ligase component of SMC5/6 complex)
- PRRC2C (proline rich coiled-coil 2C)
- COPB2 (coat protein complex I subunit beta 2)
- AP2B1 (adaptor related protein complex 2 subunit beta 1)
- IARS1 (isoleucyl-tRNA synthetase 1)
- SVIL (supervillin)
- ITFG1 (integrin alpha FG-GAP repeat containing 1)
- WDR70 (WD repeat domain 70)
- SETD2 (SET domain containing 2, histone lysine methyltransferase)
- ZBTB20 (zinc finger and BTB domain containing 20)
- STK4 (serine/threonine kinase 4)
- EIF3H (eukaryotic translation initiation factor 3 subunit H)
- RABGAP1 (RAB GTPase activating protein 1)
- OXR1 (oxidation resistance 1)
- ARHGEF12 (Rho guanine nucleotide exchange factor 12)
- ABL2 (ABL proto-oncogene 2, non-receptor tyrosine kinase)
- PHF20L1 (PHD finger protein 20 like 1)
- MAP1LC3B (microtubule associated protein 1 light chain 3 beta)
- DDX27 (DEAD-box helicase 27)
- UMAD1 (UBAP1-MVB12-associated (UMA) domain containing 1)
- KDM2A (lysine demethylase 2A)
- CAMKMT (calmodulin-lysine N-methyltransferase)
